Organism: Homo sapiens
Source: Harmonizome dataset LINCS L1000 CMAP Signatures of Differentially Expressed Genes for Small Molecules
Set type: small molecule perturbation
Association: gene-small molecule associations by differential expression of gene following small molecule perturbation
Measurement: gene expression by L1000 assay

Increased expression (55):
ZBTB38 CAV2 PSPH PPIB CRIM1 SCD C6orf62 TRAK2 WAC SH3TC1 DCAF7 TNS3 ENC1 COL4A2 GALNT3 SCARB2 TCFL5 DDX42 PHGDH YME1L1 JUP ARHGAP29 1060P11.3 RAP2A PLEC
DDX17 SAT1 LBH HIPK1 PERP SERINC3 COL1A1 ATP1B1 SF1 C1QB ACLY MSMB PKN2 PRKCI COL5A2 SEMA3C TWF1 CALD1 EPCAM CANX TPR MARCKS CLIC4 EPHA3 CXADR
CPD COPA DAB2 GPX3 IDI1

Decreased expression (36):
- MEG3 (maternally expressed 3)
- LMCD1 (LIM and cysteine rich domains 1)
- KCNS3 (potassium voltage-gated channel modifier subfamily S member 3)
- PRKAR2B (protein kinase cAMP-dependent type II regulatory subunit beta)
- SERPINA1 (serpin family A member 1)
- PPBP (pro-platelet basic protein)
- C3orf52 (chromosome 3 open reading frame 52)
- RHOBTB3 (Rho related BTB domain containing 3)
- GAS7 (growth arrest specific 7)
- SERPINA3 (serpin family A member 3)
- PTGES (prostaglandin E synthase)
- PIP5K1B (phosphatidylinositol-4-phosphate 5-kinase type 1 beta)
- ZDHHC11 (zDHHC palmitoyltransferase 11)
- CD47 (CD47 molecule)
- MMP12 (matrix metallopeptidase 12)
- MSX1 (msh homeobox 1)
- RPIA (ribose 5-phosphate isomerase A)
- TLE4 (TLE family member 4, transcriptional corepressor)
- PIK3C2B (phosphatidylinositol-4-phosphate 3-kinase catalytic subunit type 2 beta)
- JCHAIN (joining chain of multimeric IgA and IgM)
- EEF1A2 (eukaryotic translation elongation factor 1 alpha 2)
- TBX3 (T-box transcription factor 3)
- ATP8A1 (ATPase phospholipid transporting 8A1)
- ME2 (malic enzyme 2)
- ASRGL1 (asparaginase and isoaspartyl peptidase 1)
- ALDH3A2 (aldehyde dehydrogenase 3 family member A2)
- IFI27 (interferon alpha inducible protein 27)
- SERPINE1 (serpin family E member 1)
- MN1 (MN1 proto-oncogene, transcriptional regulator)
- CD200 (CD200 molecule)
- TMEM176B (transmembrane protein 176B)
- HOXC6 (homeobox C6)
- DHRS2 (dehydrogenase/reductase 2)
- ALOX5 (arachidonate 5-lipoxygenase)
- SORL1 (sortilin related receptor 1)
- TRIM2 (tripartite motif containing 2)

Set: BRD-K44227013_ponatinib_PC3_24_h_1.11_um
